Organism: Homo sapiens
Source: Harmonizome dataset Carcinogenome Chemical Perturbation Carcinogenicity Signatures
Set type: small molecule perturbation
Association: gene-small molecule perturbation associations by differential expression of gene following small molecule perturbation
Measurement: gene expression by L1000 assay

Increased expression (20):
KDM5D EIF1AY CDCA4 HBA1 DDX3Y SNX11 ABCB6 LAGE3 SLC25A13 USP9Y TLR4 INPP1 FIS1 PILRB CEP170 NCK2 ARHGAP1 CGRRF1 GLRX5 ABHD14A

Decreased expression (28):
- RPA3 (replication protein A3)
- TIMM17B (translocase of inner mitochondrial membrane 17B)
- UBE2C (ubiquitin conjugating enzyme E2 C)
- CLPX (caseinolytic mitochondrial matrix peptidase chaperone subunit X)
- KDM5C (lysine demethylase 5C)
- PLK1 (polo like kinase 1)
- PPP2R3C (protein phosphatase 2 regulatory subunit B''gamma)
- SMC1A (structural maintenance of chromosomes 1A)
- KDM6A (lysine demethylase 6A)
- KDM3A (lysine demethylase 3A)
- TOP2A (DNA topoisomerase II alpha)
- PIK3C2B (phosphatidylinositol-4-phosphate 3-kinase catalytic subunit type 2 beta)
- PSRC1 (proline and serine rich coiled-coil 1)
- LOC124905557 (eukaryotic translation initiation factor 1A, X-chromosomal)
- MTERF3 (mitochondrial transcription termination factor 3)
- HMG20B (high mobility group 20B)
- S100A8 (S100 calcium binding protein A8)
- UBA1 (ubiquitin like modifier activating enzyme 1)
- TRAP1 (TNF receptor associated protein 1)
- COXFA4 (cytochrome c oxidase associated subunit FA4)
- EFNB1 (ephrin B1)
- CRISPLD2 (cysteine rich secretory protein LCCL domain containing 2)
- PUDP (pseudouridine 5'-phosphatase)
- NPDC1 (neural proliferation, differentiation and control 1)
- DDX3X (DEAD-box helicase 3 X-linked)
- GADD45B (growth arrest and DNA damage inducible beta)
- USP9X (ubiquitin specific peptidase 9 X-linked)
- FABP5 (fatty acid binding protein 5)

Set: CRCGN016_MCF10A.WT.HP_24H:E04
diphenyl-p-phenylenediamine 100.46 um perturbation at 24 h in MCF10A.WT.HP (Carcinogenome)
